PIM1 knockdown 96h A549
Homo sapiens, Enrichr library L1000 Kinase and GPCR Perturbations

Set type: genes differentially expressed after knockdown, knockout, mutation or overexpression of the named gene
Resource: https://clue.io/

Up-regulated or higher (300):
EEF1G, ERBB3, KCNK10, ERC2-IT1, TUBB7P, P2RX6, PTGDR2, SOX4, ATF6B, TAF1, CIRSR, MAPK8IP2, ADRA2B, NUDT7, RPL7, LINC01565, MYB, SNX29, TP63, KATNIP, LRRC3, UBC, PCDH11X, MIP, STK38,
LLPH, DNAL4, CFAP410, THRB, OR2F1, ASIP, DLC1, SEC14L1, KIF25-AS1, XRCC1, KRT37, SUPT7L, TRBC2, LATS1, H4C13, LOC100134713, ZNF444, KIAA1654, ARSD, NAT8B, SYT12, FOXE3, SPIN2A, C8orf44, TAS2R8,
DLX6, TMEM238L, ZNF768, TEX41, QTMAN, FOXP3, SPSB3, GDNF, KRT19P2, TPT1, PDE6B, MTNR1B, THRA, ADAM3A, ARHGEF15, RTEL1, OR1F2P, IFNA6, TNXB, LOC100093698, PFN1, OTOF, MAGOH2P, VPS53, CNOT2,
E2F2, SLC25A42, GRID2, OR7E19P, PRDM11, RIMS2, OR12D2, OLIG2, H2BC3, RBMXL2, LINC01558, BTG4, SOS2, HTR7P1, OR7C1, SIGLEC9, OSBPL2, RXFP3, ZSCAN2, ZNF550, VENTX, KLF17P1, PTPN18, SENP6, FOXB1,
HPS1, CFAP46, DTX3, TRPC7, HUS1, KRIT1, YEATS2, IQCC, ATPAF2, FGF12, ZNRF4, THPO, WSCD2, UBE3A, ZMYND8, STX6, GABARAPL3, ASIC4, RGS6, AFF3, TTC22, HTR1E, TBX6, NR2E3, PTPRJ,
CIITA, WNT11, TAOK2, PDCD6, ZIC4, SLC34A1, NR5A1, FOXD2, FLJ11710, EFHC1, TBX1, OPRPN, CDKL5, ALX3, VPS13D, HES2, GTPBP1, ANKMY1, TP73, IGSF9B, TSHZ2, TAF1C, MRGBP, ESRRB, RPL9,
LILRB5, RRH, H6PD, OPRK1, SRPK2, BOK, RBBP9, ASMT, HRH2, WNT1, TBXA2R, PLSCR2, BAZ2A, L3MBTL1, CLCN2, FGF3, TSR3, PARP3, CD68, ZNF500, RAPGEF3, ACAD10, TTTY2, C5AR2, SLC25A40,
PPP4R2, PMS2P4, NEU3, LPCAT4, SYF2, SRRT, HTR7, GH2, LINC00474, H4C1, RPL10, PAK6, KRTAP1-3, RGS12, CCDC30, SPATA31C2, PLCH2, ZNF224, THAP3, RNLS, RPL37, RPL3, CRYBB1, MYH14, SCIN,
AAK1, SPAG8, ZC4H2, NPHP1, MECP2, RPS3, CDK11A, RPL35A, EWSR1, LOC257152, LOC100130741, ACVR1B, KLHL35, RRN3P1, DOT1L, AOC4P, CYP2W1, ZHX3, ACAP2, MARK2, SUGP1, RPS2P45, CACNA1I, CHRNA10, SNX27,
H3C12, TACR1, KIDINS220, SLC22A2, PRDM9, KIR2DS4, EFNB1, HRH3, HUNK, SLC7A5, GLP1R, TAS2R7, ARL4D, WNT8B, CCDC82, BAZ1B, FLJ13224, MYL6, GHSR, ADORA1, CDIP1, SIGLEC8, PLAAT2, CTDSPL, TAPT1,
SLC6A5, GRIA1, TCAP, GUCY2D, HS2ST1, LILRA5, PCYT1B, EYA3, SPAG11B, BRSK2, DHX9, INO80B, WRNIP1, TLR5, TNP2, RFX3, ANP32CP, PDX1, ZKSCAN5, EXOSC1, DAGLA, ZNF3, SCN2B, CCR8, LILRP2,
H2AC15, NBR2, NTN3, CRYBA4, GGT5, IL33R, PHAF1, SLC6A2, MYO15A, C2CD3, DGKB, MYO7A, VENTXP1, A4GALT, CALML3, N4BP3, TMEM212, SP3P, PPP2R2D, TCL6, AGAP2, POLH, SNX13, RAB40A, ESS2

Down-regulated or lower (300):
F2RL3, NCLN, SMOX, POLDIP3, DYRK1A, TMCO1, CCDC70, CEP43, PELP1, ABCF2, COL19A1, TOP3B, DESI1, PDK3, PTBP1, KIF2C, TULP2, ATAD5, LRRC20, ACRV1, ZBTB5, KLHL36, FKRP, ZNF280B, GPR39,
ALDH1B1, PCDHGA11, SCAND2P, NOL6, AMBP, MBOAT7, LBX1, SLC35H1, MSH6, CDKN2D, CHMP2B, USP2, HGH1, TIMELESS, PIWIL1, BCL9, NRXN3, EFCAB11, LAG3, CLCF1, PRSS1, PCBD1, POPDC2, SC5D, XPO4,
SPCS3, HSD17B11, AGFG2, NRF1, SKA1, SEMA7A, MYC, HTR6, KLHL22, GART, SLC22A3, TCAF1, MRPS12, STX2, SORD, ZNF609, CRYGC, BIRC5, GTSE1, TOLLIP, RHBDD3, CHRM4, CDC25C, GPR135, SZRD1,
SLCO5A1, TRAF2, CD226, SCRT1, LLGL2, CCDC28B, ADRA1B, DUS2, LIMK1, KCNJ14, H3-4, HOXD13, ANXA2, FANCC, MGAT5, COIL, TULP1, GIN1, ALKBH1, NEIL3, ASIC3, PITX2, OSGIN2, LRAT, BLTP3B,
ITGB1, OPRM1, GABARAP, KRT8P12, BAAT, PAPPA, CACTIN, TMED1, CENPO, CATSPERG, SNPH, PRKAA2, ACACA, LHX5, NOCT, MPP3, GPR107, HAUS5, NDST4, ACTB, LYZL6, ABCG4, BUB1, LIG3, RPLP1,
MIF, INSL6, RECQL5, RAD51, ANGPTL7, KDM4D, AAAS, C14ORF56, DDX28, UGGT1, ISG20L2, OCLM, ORC6, CENPM, ATP6V0A2, SLC25A23, KCNA4, UBAP2, MTA2, CHST3, PHF8, TK1, CAPZB, POLR2D, ERCC6L,
DCAF15, PDLIM5, TRPV1, NOC4L, KCNAB3, ENOX2, FAM186A, STOML1, DGKE, NFKBIB, CHERP, SLITRK5, NR2F6, COL4A2, BRCA1, ARHGAP11A, TLE1, CYRIB, KIF22, PGAM1, NCAPH2, AEN, RASSF7, OPA3, TMPRSS2,
IARS2, CNOT9, ZNF384, DNM2, FRMD8, C1orf159, AUNIP, WDHD1, PIERCE1, ABHD8, TRAIP, SYMPK, NCS1, CINP, NFX1, PIGO, CRYGB, STIL, EXOSC9, MCM10, JPT2, UCP3, POLR1G, UBOX5, DGCR5,
FSHR, DHX29, HTR1D, UBAP1, FBXO22, ST3GAL2, ST8SIA2, RRP8, DDX31, BMP3, TOP3A, DRG2, IRGC, FCGR1A, RNASEH2B, PPP5C, MASP2, IL11, SDHAF1, TAB2, ARMC7, TJP1, GABRR2, GTF2A1, SDF4,
CENPI, PKMYT1, IL1RAP, MON1B, MAPK8IP1, GEMIN4, KCNQ3, TADA3, TMEM242, CEBPB, PRMT2IP, NRL, N4BP2L2-IT2, NAALADL1, CCDC33, TMED10, IL3, GUCA1B, NXT1, CHAF1B, SCLY, HMMR, PIN1P1, UPF2, SIPA1,
ATG10, WRAP53, TOMM40, TGFBI, SAMD4A, MKI67, NR6A1, PPP3CB, HROB, TFG, CADPS, ZNF35, ZFAND3, PON1, H2BC13, ACSM1, SAP30, HJURP, COX10, POLR3F, TSSK1B, KIF20B, QPCTL, ZNF236, IDI2-AS1,
PLK4, DARS2, BRD7P3, PLAA, DNAJC9, PYCR3, PDE4D, MECR, MRTFA, ADAM5, H2AX, ZC3H13, RAD54B, GRIP2, NTN1, URB1, PTPN21, LOC100506571, ARHGAP1, GIPR, KRTAP5-9, GMEB1, APAF1, KIF4A, PURG
